Organism: Homo sapiens
Source: Enrichr library RummaGEO DrugPerturbations 2025
Set type: genes differentially expressed after treatment with a drug or compound
Resource: https://rummageo.com/

Up-regulated or higher (856):
LMAN2, MMP14, CDH23, RPN2, ZIC2, HSD11B1, GTSF1, SPSB4, PRTFDC1, TMEM271, PYM1, PPIE, ZNF721, FBXL20, ZBED11, INA, ZNF426, TXNIP, TMEM176B, STK39, FER, GSN, ATP6V0A1, ALX4, CYBC1,
KLF11, ANXA10, NRN1, NF1, PGAP4, PPM1E, TLX3, PCDH10, ENPP4, POLK, RRAS2, LOXHD1, SMOX, C5orf63, RHOB, PARP15, GPC3, CDK19, USP43, XKR6, ALDH2, THY1, CEP162, ADGRB3, HLA-F,
UBE2J1, ZNF214, ZNF274, MEGF8, RPS6KL1, SNX7, SH2D3C, SCARF1, SERPINI1, ZNF234, GCC2, NCAM2, SLC16A2, NANOS1, TCEAL4, TTC23, ZNF256, DCHS1, VWDE, SEC63, GATA2, ZNF354B, DES, NME3, CNRIP1,
OS9, ZKSCAN7, NBR1, SYNM, SHC2, ZBTB10, ORC3, CMYA5, PRICKLE1, ZNF823, NEMP1, PTGR1, PCDHB6, CD40, TMF1, CDC42BPA, LMTK1, CPEB2, RXFP1, TVP23C-CDRT4, NEXMIF, AK3, COTL1, ARRDC4, SMPDL3B,
SATB2, DOCK8, HLA-A, ZFP2, TENT5A, KCNJ2, GM2A, CCDC3, GATA5, HNRNPLL, LMBRD1, SYT17, KCNQ4, CASKIN2, TRIQK, PKDCC, STK32C, ZNF273, EXO5, F8A3, NAXD, DCAF12L1, SCIMP, CLSTN3, ADAMTS3,
ZNF334, CDO1, BASP1, NES, TIFAB, CPNE8, SRGAP2B, LIN7A, IGFBPL1, HDHD3, SRPX2, ZNF624, GFM2, TBX4, MAP3K8, B2M, PLEKHA6, NAV3, TANC1, MTMR9, HMX3, DEPDC4, NALF2, SEPTIN11, PINLYP,
PTPRS, HMGN3, ZNF879, SCAMP5, CCDC50, EFEMP1, TXN2, TPBG, SGCB, SLC7A2, BRD1, MTX3, GJD3, COL24A1, CLDN23, CYB5A, CSF1R, TUBG2, KCTD12, ZNF792, CCDC149, ZFY, DSG2, HS3ST3B1, SHROOM4,
TRIP6, PRDX2, SPINT2, LRRC34, PEX5L, ERVMER34-1, ARHGEF2, PACS1, SPINT1, MEF2D, RAB9B, DCAF12L2, PDZRN3, WNT9A, REEP3, ZNF582, CLDN7, APOC2, SUSD3, FN3K, ABCG1, ELOVL4, TLR2, ZMYM2, KRT17,
ZNF521, HS3ST3A1, SCRIB, RPS4Y1, KNG1, ADORA1, DNAJC15, AKT3, ECHDC3, CCDC112, ZDHHC1, SIX4, RARS2, MFSD11, GPATCH2L, DIRAS1, RGL2, PTMA, BTBD3, TRPV4, CCDC8, TMEM144, NRSN2, DMRT2, CFAP91,
ZNF44, PRAME, LRP12, ARHGEF35, EIF4B, SUOX, PKP2, PKP4, KCNC3, LIN28B, FNBP1L, ERV3-1, SCUBE1, RNF5, SASS6, ERAP1, MFF, CACNA2D4, MTSS2, FOXP2, MAP1B, ZNF736, EFCC1, ZNF765, GIMAP6,
ITPRID2, DTX3, PAPSS2, RUBCNL, ZNF738, PPP1R27, ACSF2, CDC42SE2, HLA-DQB2, MYEF2, ZNF652, PACSIN2, FSCN1, ATP1A3, CAPN10, PIGS, ZNF594, BIRC5, LAPTM4B, HSD17B12, APLP2, NKIRAS2, MYO6, ERBIN, EVC,
ARPC2, PXDC1, ACVRL1, BACE1, ZNF841, VCAN, CPEB1, CCNJL, ACCS, TPGS1, ECHDC2, MNAT1, PRR13, RHD, PNKD, ABCC6, ISYNA1, COL9A2, TMEM237, MAGEB2, BAZ2B, ITM2C, CARD10, ZNF439, ZNF514,
CD1D, GIPC3, TKTL1, CLCNKA, RETREG3, P2RY1, FOLR2, RTP4, TRPS1, SDCBP, MAP3K7, ZNF322, LGMN, PNMA8B, GPA33, MTMR2, E2F7, SSH3, ZNF662, AKAP10, ARHGEF12, KLHL13, XAF1, DHRS9, SALL2,
PRELID2, NDUFA10, TBX18, PNISR, TCEAL9, ZNF14, HLA-E, AOC1, SDSL, PRKCA, CCL24, ZNF572, ZFP69, SLC12A7, EVC2, AIFM2, TRO, AKR1B1, UTS2R, ZNF610, RPS25, SNRPN, GBP4, TLK2, TANC2,
DIXDC1, NKX2-4, EMC10, DNAJA4, PDZD4, WWC2, ACOT1, UBE2C, GSTT1, AEBP1, PSD3, CHIC1, PARVA, DEPDC7, SCN4A, MYL9, ARHGAP22, KIAA0040, DCAF7, SMAP2, GSTT2B, CHAD, PMEL, LY75-CD302, PTK7,
ADAM21, PPP2R5C, CRISPLD1, SYDE2, ZNF385A, FAM169A, RUFY4, WDR35, EPHX4, TSPYL5, HIVEP3, ADPRH, PTGER1, GPSM1, SERPINF1, RAD51AP1, CNTN1, CYB561, HEYL, IMPG1, TCEAL6, THSD7A, ST14, PICK1, ZSCAN23,
TBX15, SERPINI2, TBX20, NOTUM, SPATA31F3, TUBB8, DAPP1, SPAG9, CD9, LILRB1, FOXD1, ZIC4, PTGES3L, CASP7, RAB6B, SDC3, MMRN2, CC2D2A, ZNF226, CTNNA1, SLC17A5, SHISA8, SMOC1, TET2, SEPTIN9,
SHTN1, PNPLA3, HINFP, TEAD4, B4GALT6, MED13L, NID1, ADGRG6, SERPING1, PTEN, WDR26, AKR1E2, MTCL3, CD4, TP53I13, ZIM3, TESPA1, BCL11B, GPR160, PELI1, CIP2A, RAX, GTF2IRD1, GPC5, RTKN,
CTTNBP2NL, DENND5B, ZNF804A, ERGIC3, EPN2, RTKN2, ZNF717, ATP8B2, TNNT1, FYN, RAB31, FAM163A, ZNF292, SECTM1, ZGRF1, ACOT4, MYH14, ZNF595, PCDHB5, ADRA2B, GP9, CALHM6, EIF1AY, MKRN3, MPO,
SALL4, SIX2, TRIM41, TCN2, RASAL2, SH2B2, HOGA1, CD38, TWIST1, FZD6, DIPK1B, DDX19B, NPAS2, SOX5, TRAM1L1, PABPC4L, ZNF43, ZNF772, SYTL4, ZDHHC21, SPARC, SNX24, MST1R, SAMHD1, HDAC4,
IGF2BP1, PBX3, FBN2, TMSB4Y, HOXB3, MATN2, ZNF671, GSTM3, MS4A6A, ZNF687, BEGAIN, ZNF678, B3GNT7, DNAH14, PAQR7, DYNLT5, ZNF367, NKX6-3, SP9, KISS1R, PLTP, HECTD2, TMEM37, IL12RB2, CCNB1IP1,
ZNF711, ARMCX3, MAP3K20, DMRTA1, CD79B, PTGER4, SENP2, EPB41L2, ANO6, SIPA1, PRKD3, ARL6IP5, LRRC26, TIFA, WASF3, NAP1L1, HDAC5, PLPPR4, GGH, MPP2, LZTS2, AGAP1, AREG, HMSD, EVI5,
LRRC37B, ALDH3A2, CBL, PALM, RPSA, CROT, COMT, PGAP1, ALPK3, SCAF11, IFT172, ZNF726, PRAC2, NEUROG1, NBPF6, MNX1, SHOX2, TMIE, IFI35, CALCOCO1, MAGI3, IPMK, COL8A2, CHFR, CKM,
TDRD5, LTK, TTC28, SCRN1, SNX19, CYTH1, PHLDB1, PRDM5, APP, ARID2, GAREM2, DSC3, ZNF215, CD81, C1orf54, MGA, PTGFRN, CD302, ANKRD18A, ATF6, PFKM, ZNF404, ZNF684, SV2A, XPNPEP2,
DDAH1, DACH1, PACSIN1, PARP8, DNAI3, GPX7, GSPT2, ZNF8, SLFN13, RPL27, SCGB3A1, TIMELESS, ZSCAN12, PIPOX, CIBAR1, PLD4, ARMCX1, F8A2, ZNF485, BDKRB2, PENK, ABI2, ARF3, DNMT3A, ABCA1,
FRMPD2, ZSWIM6, SOCS2, PTK2, IL17RC, HNF4G, TFAP2A, CD7, FNIP1, JAG2, VANGL2, DISC1, TRPC5OS, ZNF85, PARD3, SPECC1, HOXB13, ADAMTS2, RRAGD, JMJD1C, NDFIP2, ZNF512B, SLC22A17, LGR4, TMC6,
NME2, ZNF304, FBXO34, ARPIN-AP3S2, OBSL1, HHIPL1, PFDN5, CAP1, P4HTM, FAT1, AARD, ARRDC3, PPCS, HINT1, ZNF496, ATPAF1, ZNF562, CHD7, FSD1, OTOF, FKBP9, TENT5B, SLC2A10, ITPR1, PROS1,
PLAGL1, PPP1R7, OSR2, ADGRL2, SNX9, CDHR1, NLRP2, LZTS1, ZNF311, HLA-DMB, MARVELD1, CHGA, PCDHGB5, DTNA, AKAP7, ITGB3, YBX3, GATM, SNX3, SLC35F1, ZNF606, ELOVL2, MEF2C, FOXL2, FZD9,
RTCA, ANKRD34B, MDK, PCDH8, ITPRIPL1, TFAP2C, HOXB6, ALX1, GPR20, ARMCX4, PPP1R3A, DDAH2, EPHA7, ADAMDEC1, SCARB1, GPR150, CXCL12, ZNF488, LYPD6, CLDN12, OGDHL, CSH2, SMIM3, HLA-DRB1, LPIN3,
NFATC4, NEURL1, NBPF4, G0S2, PTPRF, ABCD4, TLE1, HOXB7, IGF2BP2, AKR1C1, PRRX2, ATP5MC2, TMSB10, HOXB4, ZNF117, HDLBP, SLC29A2, ZNF141, SPATA20, SLITRK2, DEMA1, TRANK1, EIF4A2, VEGFB, NIPA1,
WDR91, ADGRL3, MEIOC, SLC38A2, KCNQ3, LANCL3, BLMH, SNF8, B3GALNT1, BHLHE22, CCNI, CNN3, RTL8B, OCIAD2, HTR1B, DNAAF9, GLMP, PIKFYVE, DOCK10, ABTB1, GSTM2, AGXT, TMEM154, CKB, TUBB4A,
KANSL1L, SLC15A3, LGALS3BP, PRKCH, BTG3, PCDHAC2, QKI, SOS2, NEUROG3, ZNF91, ZNF467, RAB34, PLXNB2, FCHO2, ZFAND4, SPATA24, GPR137B, CEBPD, MACROH2A2, CARD11, ARC, IRF2BP2, RPS23, SYNJ2BP, DPP10,
ANOS1, SEC14L2, PCDH7, PLXDC2, RET, ZNF28, GPX8, B3GNT9, PAQR5, TBCEL, DBH, HSPA4L, TSLP, NFYC, ABCB4, SNAP25, CBX1, GSTM4, TAMALIN, RGL3, SRP14, ELMO2, HORMAD1, NDRG2, HCLS1,
CDC42EP1, ZNF286A, MLH3, APBB1, RBMS2, EVA1B, OCIAD1, SH2D4A, PRSS12, BEX3, SERINC3, APOE, CAPN3, KCNF1, TLX1, MS4A7, UTY, RAPGEF6, CPLANE1, RHOBTB3, QPRT, NKX2-3, SLC22A31, PPT1, OCLN,
EDA, ACR, CYP2J2, IRAK3, EEF1A1, PCLO

Down-regulated or lower (396):
NPTXR, PDHA1, MED10, EPHB4, KCNH8, TMCC2, DVL1, NKG7, RAP2A, C8orf33, BCAT2, SLX1A, CLEC2A, CFAP57, COL4A2, ADCY8, WWC3, CYP11B1, EFR3B, SSTR5, MINAR1, PLEKHF1, AJM1, UBA1, SCN8A,
MRPL4, GALE, UNCX, NAA10, POLR1B, ABCF1, LZTS1, PDCD7, NOC2L, PCBP1, TRIM44, DENND2D, POGLUT3, RBM44, HS1BP3, CSGALNACT2, PHF8, CST7, GOT2, GRIK3, PRKX, MTCL1, IRAK1, ABHD17C, CSNK2A2,
KLHL35, PEAK1, MRPS2, ARMH1, UBL4A, MPZL1, MED14, KCNK9, ILF3, SAE1, NDUFB9, VARS2, TAF1, RAB11FIP3, KLRF2, APEX2, ANKS6, GTPBP6, EPB41, CPA6, R3HCC1, ZFP92, TRPM2, ABCA3, RBM10,
GALNT14, AXIN1, IFITM2, FAM81A, JADE3, RTN4R, STRIP2, TYRO3, INTS14, KLHL25, SF3A3, LRRC2, BPHL, ZNF438, MAZ, TJP2, CORO1A, DUSP22, FBXL6, TTF2, HOXC10, NOC4L, CRACDL, FGB, PSMG1,
ANKLE1, RPSA2, TMEM158, WIPF1, GRWD1, KDM6A, KDM5C, MIMS2, PITX1, SYNE3, WASHC5, REEP4, DLX1, UVSSA, THEM6, XPO6, FBXO11, GPR157, IL32, EML6, ZDHHC14, TGFA, HGH1, TBC1D4, HS6ST1,
PDP2, UAP1L1, FERMT1, TAOK2, MRPL32, DEAF1, CLEC1B, TCOF1, PARN, PKMYT1, SERPIND1, KRABD4, TRIB2, DNMT1, KIF5C, VANGL1, SNX12, FPGS, SLC35C1, HMOX2, CCAR2, FCN1, SUV39H1, PDE8A, TMOD2,
GLO1, RAI1, ABCA13, FOXO4, BRME1, MOSPD3, SPTBN2, TSPAN2, FAH, YWHAZ, CDCA8, TAS2R42, NSMCE2, KHSRP, SNRNP70, GARNL3, SLC1A5, RNF125, MTAP, AXIN2, BNC2, TBC1D25, PTPRG, PODXL, RRP1B,
SLC7A5, PPFIA3, CDCP2, GRK5, TMEM163, CLCN5, DOP1B, TTLL11, KIF4A, SH3KBP1, HAUS7, NLRP7, LMO1, GET3, HRK, STARD8, ADGRA2, ADARB1, SCAF1, PIR, FUNDC1, ACOD1, LAX1, C9orf72, NOP14,
ATAD3A, GML, EDC3, MSL3, TRMU, BTRC, DYNC1I2, GPNMB, MSN, SELENOO, NOPCHAP1, POLA1, CSK, TRAPPC9, PARPBP, RORB, RBBP7, NT5DC1, SRRM3, C9orf40, OSBPL3, CCDC144A, ONECUT2, PEPD, FTSJ1,
SIGLEC7, RPL9, C1orf21, MROH1, GPN2, PER3, SNTB2, NME8, TMEM268, VCX3A, ZNF275, MYCBP2, CLCN2, UTP4, PCNT, SHROOM2, KLHL9, CCN3, HDGFL3, TSPAN3, GNG2, SSBP4, MX2, PDCD11, NUDC,
DHX16, KRTAP16-1, TRIM26, SRSF4, NUDCD3, KIAA1549, PPP3R1, RPS6KA3, INO80E, GINS2, CHAF1B, CDON, PROK2, RANBP3, LGALS12, FGA, HDAC6, PIGA, CENPB, RPS4X, C8B, NOSIP, IQCJ-SCHIP1, HAT1, CDC16,
RABIF, FKBP5, CCDC22, GNG12, RBM19, SPATC1L, ACOT7, HNRNPR, DOCK3, UBQLN2, TRIM27, BCL9, MAD1L1, TMEM147, ZDHHC23, ZNF593, STX2, ANKH, SLC1A3, SSRP1, WRAP53, COX5A, BATF3, TUFM, MAML3,
KIF22, IRF3, ZC3H8, MYH7, STK24, FBXO31, PRKCE, GPKOW, ZFYVE28, SLC1A4, RPP21, IL36A, TONSL, SPIN4, MLLT1, RBM42, FGD6, SMC6, GNAL, ANKRD10, LTBP1, ZNF185, CNKSR3, ZW10, ATP13A2,
TFR2, CLEC5A, DDX49, APOBEC3A_B, TMEM132B, POLD2, RFTN1, AMER1, DGKI, TXLNG, MCM4, GNL3L, BRMS1L, BOP1, SERPINE2, CDA, MED22, CCNI, RRM2, KANTR, GFUS, AFF2, CARM1, CLPB, MAPKAPK3,
PQBP1, F5, DPM2, GTPBP3, FBXW4, NOLC1, LPIN1, NTRK3, TSHZ1, RCBTB2, TMEM38A, TPX2, PDCD5, EXOC2, RAB27B, MVB12B, BOD1L2, FITM2, RPGR, KLHL23, RIN1, SMC1A, HIRIP3, RYR2, HTRA1,
PROC, NDUFV3, NXPH4, PRL, DENND11, RPL13A, PTDSS2, MED16, NONO, NFATC2IP, GAMT, DOCK9, EIF4E3, EYA3, PSMA4, MEX3B, OR9A4, SIGLEC6, HS3ST2, HIP1R, COL22A1

Set: GSE200099 3 V 1 HONOKIOL HUMAN
Study: GSE200099
